Organism: Homo sapiens
Source: Harmonizome dataset Tahoe Therapeutics Tahoe 100M Perturbation Atlas
Set type: drug perturbation
Association: gene-drug perturbation associations by differential expression of gene following drug perturbation
Measurement: gene expression by RNA-seq

Increased expression (100):
B2M, STC1, PLOD2, CXCL8, SPARC, VIM, ENO1, IFI6, LDHA, HLA-B, HSP90AB1, CD44, PAG1, JARID2, NDRG1, PDIA6, EGR1, ZBTB38, FTL, TENT5A, LRRFIP1, SFTPA2, HLA-A, HDAC9, PPP1R15A,
PALM2AKAP2, FAT1, TFPI2, HIVEP2, CALR, SOD2, RND3, FTH1, SPTBN1, NFATC2, HSP90B1, TIMP3, ERRFI1, ARL4C, MCL1, GBE1, INHBA, SMAD3, MYH9, EIF2AK2, SP100, LOC102724023, MMP2, LOXL2, SERPINE1,
RPS17, COL1A2, RPS8, TRIO, HLA-E, HERC4, IFITM3, STAT1, NAV2, MCTP2, IGF2BP2, EEF2, IGFBP3, EXT1, SQSTM1, ANKRD28, DST, TIMP1, BNIP3L, RPL37A, P4HA1, ESYT2, VEGFA, RPL35A, IL6,
APLP2, RPS12, ARRDC3, TWIST2, JUN, AGBL1, CTSB, TGFBI, ABL2, BHLHE40, TPM3, EIF1, ZSWIM6, OGT, CD109, EIF4G2, RLF, NPM1, HMGA2, RPL12, HNRNPU, HSP90AA1, SAMD4A, RPL26, ANGPTL4

Decreased expression (100):
- FN1 (fibronectin 1)
- MT2A (metallothionein 2A)
- HSPA5 (heat shock protein family A (Hsp70) member 5)
- GAPDH (glyceraldehyde-3-phosphate dehydrogenase)
- COL1A1 (collagen type I alpha 1 chain)
- FRMD4A (FERM domain containing 4A)
- COL7A1 (collagen type VII alpha 1 chain)
- SETD5 (SET domain containing 5)
- ZEB1 (zinc finger E-box binding homeobox 1)
- ADAMTS6 (ADAM metallopeptidase with thrombospondin type 1 motif 6)
- AHNAK (AHNAK nucleoprotein)
- CENPF (centromere protein F)
- TMEM263 (transmembrane protein 263)
- SMC4 (structural maintenance of chromosomes 4)
- POTEF (POTE ankyrin domain family member F)
- PSD3 (pleckstrin and Sec7 domain containing 3)
- TPX2 (TPX2 microtubule nucleation factor)
- DLG1 (discs large MAGUK scaffold protein 1)
- ROBO1 (roundabout guidance receptor 1)
- TNS3 (tensin 3)
- TFG (trafficking from ER to golgi regulator)
- NUCKS1 (nuclear casein kinase and cyclin dependent kinase substrate 1)
- RAD51B (RAD51 paralog B)
- TOP2A (DNA topoisomerase II alpha)
- SEC24D (SEC24 homolog D, COPII component)
- ZFAND3 (zinc finger AN1-type containing 3)
- DIAPH3 (diaphanous related formin 3)
- UBR5 (ubiquitin protein ligase E3 component n-recognin 5)
- MSN (moesin)
- PDE4D (phosphodiesterase 4D)
- RRBP1 (ribosome binding protein 1)
- NKTR (natural killer cell triggering receptor)
- APOLD1 (apolipoprotein L domain containing 1)
- RBM39 (RNA binding motif protein 39)
- RAB2A (RAB2A, member RAS oncogene family)
- CENPE (centromere protein E)
- DOCK10 (dedicator of cytokinesis 10)
- SGO2 (shugoshin 2)
- RFX8 (regulatory factor X8)
- COPB1 (coat protein complex I subunit beta 1)
- SH3RF3 (SH3 domain containing ring finger 3)
- FAM20C (FAM20C golgi associated secretory pathway kinase)
- PNISR (PNN interacting serine and arginine rich protein)
- ITCH (itchy E3 ubiquitin protein ligase)
- ZMYND8 (zinc finger MYND-type containing 8)
- SCLT1 (sodium channel and clathrin linker 1)
- COPB2 (coat protein complex I subunit beta 2)
- CAPZB (capping actin protein of muscle Z-line subunit beta)
- CDC27 (cell division cycle 27)
- TENM4 (teneurin transmembrane protein 4)
- VCL (vinculin)
- WSB1 (WD repeat and SOCS box containing 1)
- BAZ2A (bromodomain adjacent to zinc finger domain 2A)
- KIF4A (kinesin family member 4A)
- ZNF292 (zinc finger protein 292)
- RERE (arginine-glutamic acid dipeptide repeats)
- GLIS3 (GLIS family zinc finger 3)
- NHS (NHS actin remodeling regulator)
- ZFAND6 (zinc finger AN1-type containing 6)
- MAML3 (mastermind like transcriptional coactivator 3)
- TMEM39A (transmembrane protein 39A)
- KCNMB3 (potassium calcium-activated channel subfamily M regulatory beta subunit 3)
- EPS8 (EGFR pathway substrate 8, signaling adaptor)
- TAS2R14 (taste 2 receptor member 14)
- ANKRD11 (ankyrin repeat domain 11)
- GFPT1 (glutamine--fructose-6-phosphate transaminase 1)
- RBPJ (recombination signal binding protein for immunoglobulin kappa J region)
- RBM6 (RNA binding motif protein 6)
- LRRFIP2 (LRR binding FLII interacting protein 2)
- RICTOR (RPTOR independent companion of MTOR complex 2)
- G2E3 (G2/M-phase specific E3 ubiquitin protein ligase)
- MIS18BP1 (MIS18 binding protein 1)
- SEC61A1 (SEC61 translocon subunit alpha 1)
- AFAP1 (actin filament associated protein 1)
- FNDC3B (fibronectin type III domain containing 3B)
- MSRB3 (methionine sulfoxide reductase B3)
- CKAP2 (cytoskeleton associated protein 2)
- KIAA1328 (KIAA1328)
- GPCPD1 (glycerophosphocholine phosphodiesterase 1)
- GNAS (GNAS complex locus)
- CBFA2T2 (CBFA2/RUNX1 partner transcriptional co-repressor 2)
- GOLGA3 (golgin A3)
- RBMS3 (RNA binding motif single stranded interacting protein 3)
- GORASP2 (golgi reassembly stacking protein 2)
- ANLN (anillin, actin binding protein)
- NUMB (NUMB endocytic adaptor protein)
- MKI67 (marker of proliferation Ki-67)
- KNL1 (kinetochore scaffold 1)
- RSRC1 (arginine and serine rich coiled-coil 1)
- GAS2L3 (growth arrest specific 2 like 3)
- AP3B1 (adaptor related protein complex 3 subunit beta 1)
- CDH12 (cadherin 12)
- LARP4B (La ribonucleoprotein 4B)
- PDLIM5 (PDZ and LIM domain 5)
- CDCA2 (cell division cycle associated 2)
- HMGB1 (high mobility group box 1)
- PRRC1 (proline rich coiled-coil 1)
- PLEKHA5 (pleckstrin homology domain containing A5)
- CDH13 (cadherin 13)
- H1-0 (H1.0 linker histone)

Gene set: Erdafitinib _RPMI-7951
Erdafitinib perturbation in RPMI-7951 cell line (Tahoe Therapeutics)
